Neurod1 Conditional KO under Crx promoter mouse GSE35396 sample 3093
Mus musculus, Enrichr library Gene Perturbations from GEO

Study: GSE35396
Set type: genes differentially expressed after knockdown, knockout, mutation or overexpression of the named gene
Resource: http://www.ncbi.nlm.nih.gov/geo/

Up-regulated or higher (311):
1110059G02Rik, 2610028L16Rik, 2900057B20Rik, 3930401B19Rik, 5330406M23Rik, 5730507C01Rik, 5830408B19Rik, A2m, Abca13, Abhd14b, Acsl3, Actb, Acyp2, Adamts1, Adgrl2, AF067061, Agtpbp1, Akap12, Aldh1a1, Ankrd13a, Ankrd29, Antxr2, Anxa5, Apela, Apoe,
Arxes1, Atf3, Atp1b3, Atp6v0c, Atp6v0e, Atxn7l3b, B2m, Bcl6, Bhlhe22, Bhlhe40, Bpgm, Brk1, Bst1, C1qb, C4b, Ca2, Cabp5, Cadps, Cadps2, Calb2, Caprin2, Cav1, Ccn2, Cd24a, Cd44,
Cd47, Cd52, Cd9, Cdc42ep4, Cdh11, Cdh2, Cebpd, Cep170, Chdh, Chi3l1, Clcn3, Clu, Cnmd, Cnst, Col25a1, Cp, Cryaa, Cryab, Cryba1, Cryba2, Cryba4, Crybb1, Crybb2, Crygb, Crygd,
Crygs, Crym, Cstb, Ctnnal1, Ctsd, Ctsh, Ctss, Ahrr, Dapl1, Dbi, Dct, Dennd2b, Dhrs1, Dkk3, Dusp6, E2f6, E430024I08Rik, Edn2, Eef1b2, Efemp1, Efhd2, Egr1, Elovl5, Esyt2, Fabp5,
Fat1, Fgf2os, Fndc4, Fos, Frmd4a, Fth1, Ftl1, Ftl2-ps, Furin, Fxyd1, Gabarap, Gadd45b, Gfap, Gja1, Glycam1, Gm11847, Gm13363, GM19420, GM20249, Gm2897, Gm3150, Gm3373, GM3601, Gna14, Gnai2,
Gnb3, Gng10, Gpc1, Gpm6a, Gpnmb, Gpr162, Gpr37, Gpx3, Grem2, Gsta4, Gtf2a1, H2bc27, H3f5, Heg1, Hexa, Hexb, Hey2, Hmgb1, Ifi27, Ifit3, Ifitm3, Igfbp5, Ikbip, Il33, Inpp5f,
Insig1, Ipo5, Irs1, Itgb8, Kctd6, Kdr, Klf10, Klhl23, Klhl29, Krt18, Lamp2, Lamtor5, Laptm4a, Lcn2, Lgals1, Lin7a, LOC102635290, Lrp4, Lrrc2, Ly86, Lyz1, Lyz2, Mab21l1, Man1c1, Map3k1,
Map3k5, Gckr, Mcl1, Mest, Mgst1, Midn, Mip, Mlana, Mlc1, Mlf1, Mmp17, Morf4l2, Mrps6, Msn, Mt1, Mt2, Myo10, Nap1l3, Nap1l5, Nbdy, Nckap5, Nefh, Neurod4, Nme2, Nsg2,
Nudt6, Nupr1, Ogfrl1, Osmr, Ostm1, Oxct1, P3h3, Parp12, Pbdc1, Pbxip1, Pcolce, Pdlim3, Pdlim4, Pdpn, Pip4p2, Plaat3, Plpp3, Pmel, Pmvk, Ppm1h, Prdx1, Prdx5, Prdx6, Prkcb, Pkd2,
Prnp, Pros1, Prtg, Psme1, Ptgds, Ptms, Ptprn, Pmp22, Pygo2, Rab3b, Racgap1, Rai2, Ralb, Rbm20, Rbp1, Rbpms2, Rere, Rfx5, Rhoc, Rims1, Rnase4, Rnf111, Rnf144b, Rpl10, Rpl36al,
S100a10, S100a11, S100a16, S100a4, S100a6, S1pr3, Sat1, Scd1, Scg2, Sdc4, Sdcbp, Sec22c, Selenop, Serpina3n, Serping1, Spp1, Slc14a1, Slc1a1, Slc22a17, Slc24a3, Slc2a13, Slc35e3, Slc36a4, Slc39a1, Slc3a2,
Sned1, Socs3, Sox2, Sparc, St13, Sulf1, Sulf2, Synpr, Syt4, Tcn2, Tgfb2, Timp3, Tjp2, Tmco1, Tmem176a, Tmem176b, Tmem98, Tmsb4x, Tppp3, Tram1, Trank1, Trf, Trpm1, Ttr, Tubb2b,
Tubb4a, Tyrobp, Tyrp1, Vat1l, Vim, Ypel4, Zdhhc21, Zfp251, Zfp36l1, Zfp472, Zic1

Down-regulated or lower (289):
1600020E01Rik, 1810009A15Rik, 2900046D03Rik, 3010001F23Rik, 4921509J17Rik, A930003A15Rik, A930004D18Rik, A930036K24Rik, Abca4, Abhd14a, Acadvl, Ackr4, Acsl6, Adcy6, Adipor1, Agpat3, AI503316, AI847159, Aipl1, Alpl, Ankrd33, Ankrd33b, Arg2, Arl3, Arr3,
Atp11b, Atp5f1b, Atp6v0e2, B4galt1, BB114814, Bbs5, Bbs7, Bbs9, BC059841, BE949265, C2cd2l, C430042M11Rik, C4bp-ps1, Cabp4, Cacna1f, Cacna2d4, Cc2d2a, Ccdc107, Ccdc126, Ccdc136, Ccdc24, Ccndbp1, Cct5, Cd81, Cdhr1,
Cdr2, Cds1, Cerk, Chgb, Ckb, Ckmt1, Cnga1, Cngb1, Commd1, Coxfa4, Cplx4, Crb1, Crlf3, Crx, Crxos, Csgalnact2, Ctif, Cyth2, Dpcd, E130006N16RIK, Rho, Ebpl, Egflam, Egln1, Eif3f,
Elmod2, Elovl2, Elovl4, Eml3, Epb41, Esrrb, Fabp12, Faim, Fam107b, Fam161a, Fam3c, Fau, Fhod3, Fnip2, Frmpd1, Fscn2, Fyco1, Gapdh, Glb1l2, Gm14290, Gm15706, Gm16374, Gm19451, GM19586, Gm9918,
Gnat1, Gnat2, Gnaz, Gnb1, Gnb5, Gngt1, Gpr15lg, Gpsm1, Gpx4, Grina, Grtp1, Guca1a, Guca1b, Gucd1, Gzmm, Hilpda, Hk2, Hpf1, Hsbp1l1, Hspa4l, Icmt, Ier3, Impdh1, Impg1, Ipmk,
Katnip, Kcnb1, Kcne2, Kcnj14, Klhl18, Kpna2, Nrl, Ldha, Llgl2, LOC100040601, LOC100503456, LOC100503793, LOC630855, Lrit2, Lsm14b, Lyar, Man2a2, Map2, Mef2c, Mir124-2hg, Mir124a-1hg, Mirlet7d, Mmd2, Mpp4, Mrfap1,
Nadk2, Ndufa13, Ndufs2, Ndufv3, Neurod1, Nlk, Nr2e3, Nt5e, Nxnl1, Nxnl2, Oaz1, Oaz1-ps, Opn1mw, Optn, Osgep, Otud7b, Pacsin2, Pank4, Pcbp2, Pcbp4, Pcmtd2, Pcp4l1, Pde6b, Pde6c, Pde6d,
Pde6g, Pde6h, Pdia5, Pdzph1, Pex5l, Pgam1, Pitpnm1, Pitpnm3, Pkm, Plch2, Plcxd2, Plk5, Pnpla3, Polg2, Ppa1, Ppef2, Ppp1cc, Ppp3cc, Prcd, Prom1, Prph2, Prr14, Psmc3, Rabgef1, Rbp3,
Rdh12, Reep6, Rgs9bp, Rhot1, Rmdn3, Rnf123, Rnf150, Rnf207, Rom1, Rorb, Rp1, Rp1l1, Rpe65, Rpgrip1, Rpl14-ps1, Rpl17, Rpl17-ps10, Rpl19, Rpl23a, Rpl27, Rpl31, Rpl36, Rpl4, Rpl8, Rplp2,
Rps15, Rps8, Rs1, Rtbdn, Saxo6, Septin4, Serinc4, Sgtb, Sh2d1a, Shisa2, Slc16a6, Slc17a7, Slc1a7, Slc22a29, Slc24a1, Slc25a33, Slc25a5, Slc4a7, Slco1c1, Slco4a1, Smarcc2, Spata1, St6galnac2, Susd3, Syne3,
Syp, Tab3, Tarbp2, Tbc1d24, Tbc1d8, Tent4b, Tlcd3b, Tlcd5, Tmem106c, Tmem170b, Tmem230, Tmem237, Tnfaip3, Tob2, Traf3ip3, Trafd1, Ttc8, Tulp1, Uap1, Ube4bos1, Uckl1, Ufsp2, Unc119, Unc13b, Upf3b,
Uqcc3, Uqcrh, Urod, Usp33, Vma22, Vopp1, Vtn, Wdr17, Wdr31, Ybx3, Zbtb18, Zdhhc16, Zfp654, Zscan26
